Gene list: Avicin-D
Species: Homo sapiens
Database: Enrichr library LINCS L1000 Chem Pert Consensus Sigs
Set type: genes differentially expressed after treatment with a drug or compound
Resource: https://maayanlab.cloud/sigcom-lincs/#/Download

Up-regulated or higher (247):
ABHD6, ABL1, ADAMTS5, ADGRA3, ADH1B, ANXA10, APOD, AQP3, ARID4B, ARMCX1, ARPP19, ASPN, ATF3, ATP5MG, BASP1, BAZ1A, BMP2, BRD2, BRD4, BTG3, BYSL, CACNA2D3, CAV1, CCDC86, CCN1,
CCNL1, CD74, CD9, CD93, CDC25A, CDK17, CELSR2, CFAP20, CHD1, CHERP, CHORDC1, CHTOP, CKS2, CLEC2B, CLPX, COL18A1, COL6A2, COLEC12, COQ10B, CREBBP, CRISPLD2, CRY1, CSGALNACT2, CTPS1, CTSK,
CXADR, CXCL1, CXCL14, CXCL2, CXCL3, CXCL8, DCLK1, DDIT3, DDX10, DDX21, DDX39A, DEFB1, DEGS1, DNAJB9, DNTTIP2, DUSP4, DUSP5, DUSP7, EAPP, EIF5A, EIF5B, EMX2, ENO2, ENOPH1, EPCAM,
ESR1, ETS2, EVI2A, F2RL1, FABP5, FAM193A, FASTKD5, FBXL12, FBXL14, FMOD, FOSL1, FOSL2, FOXF2, FRZB, GAB2, GCG, GEM, GNAS, GPM6B, GPNMB, GPRC5A, GREB1, GREM1, GULP1, HBEGF,
HERC5, HIVEP1, HLA-B, HLA-DPA1, HLA-DRA, HLA-DRB1, HMGB2, HMOX1, HSPA2, HSPB8, ID4, IER5, IFI16, IGFBP5, IL24, IL6, IL6R, IRS2, ISG20, JOSD1, JUND, KLC2, KLF4, KLF6, KLK10,
KLK11, KLK5, KLK6, KLK7, KRT2, KRT6A, LAMP5, LGALS2, LRIG1, LYPD3, MAD1L1, MAD2L1BP, MAFB, MAFF, MAN1C1, MAPK1IP1L, MBP, MED17, MFAP4, MFAP5, MSMB, MT1E, MT1F, MT1G, MT1H,
MT1HL1, MT1M, MT1X, MT2A, MTERF3, MYC, NARS2, NDUFAF4, NFE2L2, NFYB, NID1, NOP16, NOP2, NPAS2, NR4A2, NUP58, NUP62, NXF1, NXN, ODC1, OSBPL8, PLK2, PMAIP1, PPFIA1, PPIF,
PPP1R15A, PPRC1, PRNP, PTGER4, PTS, PTX3, PXMP2, RBBP8, RBM15, RELA, RNF138, RNF139, RPP38, RRS1, RSRC2, SACS, SALL1, SAMD4A, SAT1, SCG2, SCGB2A1, SCGB2A2, SCUBE2, SERPINB2, SGK1,
SH2B3, SHOX2, SIK1, SLBP, SLC16A6, SLC3A2, SMNDC1, SNAI2, SNRK, SOX17, SPARCL1, SPON1, SPON2, SQSTM1, SST, STAM, STC1, STX3, TAC1, TACSTD2, TAF9, TASOR2, TEX10, TEX30, TFAP2C,
TFPI2, TGFBR3, TGIF1, THAP12, TIPARP, TJP2, TMEM158, TMEM70, TNC, TPH1, TPPP3, TRIM29, TRIM36, TSC22D2, TUBB6, UBIAD1, UVRAG, WBP11, YRDC, ZCCHC2, ZCCHC8, ZIC1

Down-regulated or lower (242):
ARPC1B STN1 TIAM1 FBN2 MAGED2 SCD ACSL5 GM2A MALL PNKP SRD5A1 LY75 PCOLCE ZMYND8 NUCB1 AKR1B10 AKR1A1 CALR PDIA6 BICC1 SEMA3C MAN2B1 GDE1 SLC26A2 ITGAM
VEGFC TUBB2B IDH2 LTA4H FGB TWF2 NLGN4X SLC16A4 SORL1 ABCG2 STUB1 TNNC1 HSD17B4 EPS8L2 AGBL5 GABRE RPS4Y1 ALCAM LAIR1 CA12 ABCC3 G6PD GRN RABAC1 ERP29
MAGED1 ADGRL2 ALDH1A1 PLCB4 TMEM106B CLTC LIMCH1 GTF3A ADD3 CHGB S100A9 DDOST NREP SLC2A5 MBNL2 AUTS2 HSD17B12 GANAB TPCN1 AMIGO2 BTN3A1 SND1 WNT5A MAP2K6 NGRN
PCYOX1 HDAC6 DPYD CANX ACAA2 DAP TAX1BP3 SERPINE2 CAPRIN1 GPI ID1 PLS1 POLR2I MYCBP VWA8 ADH5 CD151 KCNN4 TTC3 LRP10 SGCB MET TNFSF13 GLB1 CDH2
DNAJC12 NDRG3 PSAP ELP1 CD59 KYAT3 PLD3 GAA SEMA3A SMYD3 CLSTN1 SLC46A3 GUSB DPYSL2 CTSS SMYD2 GPD1L CDC50A PAN2 PRSS3 PGD TKT KRT81 PLBD1 LAMB1
TALDO1 DIXDC1 S100A8 ERGIC3 ASPH ARPC5 PFKM ICA1 PARP4 CEACAM7 ANO10 IL15 TMEM106C PIP5K1B CEACAM6 DLK1 CSTA NBEA SOX9 CDK5RAP3 RARRES1 NCKAP1L CALM3 DHRS3 MLEC
SLC35E2B TSPAN31 GBP2 PKM AKR1C1 CDC42 BSG DSTN PDGFD ALOX5 CYFIP1 NYNRIN CNN2 SERPINB1 NIPSNAP1 CFI GABRP EIF1AY AP2B1 CDKN2A LGALS3BP SPATA20 TSPAN13 CEACAM1 SLC2A1
UCHL1 CD52 TMEM135 TRAF5 RELN COL1A2 HDAC1 OPN3 DMXL2 MYBPC1 SEC61A1 STRA6 TMEM14A BNIP3L NEBL TBC1D8B TRIM16 SSR3 ACTR2 RHOT1 ALOX5AP CETN2 EHBP1 TP53I3 TMED3
GALNT10 RHOA TNFSF10 CDKN2C ZNF395 PDIA4 PLXNB2 EHD3 UGP2 PHKB CYBB IARS2 CTSC ERMP1 GZMA MBOAT2 TIA1 RRBP1 AKR1C2 ANXA4 ARB2A TMX4 AKR1C3 TM9SF2 UGT2B28
PRDX1 FOCAD CAPNS1 ECHS1 STXBP2 SORT1 AOPEP PDIA3 TBL1XR1 ITGAV GSDMB PRKCA ABCB6 GPX2 TMT1A PCDH9 PNPLA6
